Organism: Homo sapiens
Source: Harmonizome dataset Carcinogenome Chemical Perturbation Carcinogenicity Signatures
Set type: small molecule perturbation
Association: gene-small molecule perturbation associations by differential expression of gene following small molecule perturbation
Measurement: gene expression by L1000 assay

Increased expression (11):
- GPER1 (G protein-coupled estrogen receptor 1)
- MAPKAPK5 (MAPK activated protein kinase 5)
- KDM5A (lysine demethylase 5A)
- CNRIP1 (cannabinoid receptor interacting protein 1)
- SMIM40 (small integral membrane protein 40)
- TIMM17B (translocase of inner mitochondrial membrane 17B)
- AGR2 (anterior gradient 2, protein disulphide isomerase family member)
- SATB1 (SATB homeobox 1)
- YTHDF1 (YTH N6-methyladenosine RNA binding protein F1)
- DPH2 (diphthamide biosynthesis 2)
- LYRM1 (LYR motif containing 1)

Decreased expression (7):
- HEATR1 (HEAT repeat containing 1)
- MLEC (malectin)
- BASP1 (brain abundant membrane attached signal protein 1)
- THAP11 (THAP domain containing 11)
- RPS5 (ribosomal protein S5)
- CTSD (cathepsin D)
- DNAJC15 (DnaJ heat shock protein family (Hsp40) member C15)

Set: CRCGN015_MCF10A.TP53.M_24H:D08
2,4-dinitrotoluene 33.32 um perturbation at 24 h in MCF10A.TP53.M (Carcinogenome)
